Organism: Mus musculus
Source: Enrichr library RNAseq Automatic GEO Signatures Mouse
Set type: genes differentially expressed between conditions of a GEO RNA-seq study

Up-regulated or higher (250):
AB124611, Abi3, Adss1, Ahcyl2, Alox5ap, Apbb1ip, Apobec3, Arhgap15, Arhgap25, Arhgap30, Arhgap45, Arhgap9, Arhgdib, Arl5c, Atp6v0d2, B4galnt1, Bank1, Bcl2a1b, Blnk, Bst1, Btg1, Btla, Ccl3, Ccl4, Ccl6,
Ccl9, Ccr7, Ccrl2, Cd2, Cd209a, Cd27, Cd300a, Cd300c2, Cd37, Cd3d, Cd48, Cd52, Cd53, Cd69, Cd74, Cd79a, Cd79b, Cd83, Cd84, Cd86, Cd8b1, Chil3, Ciao2a, Clec2i, Clec4n,
Clec7a, Coro1a, Cotl1, Crlf3, Csf2ra, Csf2rb, Ctss, Cxcl2, Cyba, Cybb, Cyp4f18, Cyrib, Cytip, Dapp1, Degs2, Dock2, Dock8, Dok3, Dusp2, Dusp5, Ets1, Evi2, Evi2a, Ezr, Fabp5,
Fam107b, Fau, Fcer1g, Fcgr2b, Fcmr, Fcrla, Fermt3, Fgr, Fli1, Gimap1, Gimap3, Gimap4, Gimap6, Gimap7, Gimap9, Gm8369, Gm9843, Gmfg, Gngt2, Gpcpd1, Gpr171, Gpr18, Gpr183, Gvin-ps6, Gvin2,
Gvin3, Gvin4, H2-Aa, H2-Ab1, H2-DMa, H2-DMb1, H2-DMb2, H2-Oa, H2-Ob, Hcls1, Hcst, Hmgb1-ps8, Hmgb2, Hvcn1, Ifitm6, Ighm, Igsf6, Ikzf1, Il17ra, Il18, Il18r1, Inpp5d, Irag2, Irf5, Itga4,
Itgal, Itgam, Itgb2, Itgb7, Kctd12, Laptm5, Lcp2, Lef1, Lgals3, Lilrb4a, Lilrb4b, Limd2, Lsp1, Lst1, Ltb, Ly6d, Ly86, Lyn, Lyz2, Man1a, Marchf1, Milr1, Mpeg1, Ms4a1, Ms4a4b,
Ms4a4c, Ms4a6c, Myo1f, N4bp2l1, Nabp1, Napsa, Ncf1, Ncf2, Ncf4, Neurl3, Nfkbid, Cnp, Ear2, Nrros, P2ry10, Pilra, Pim1, Pkp3, Plac8, Plaur, Plek, Pou2f2, Prkcb, Psmb8, Psmb9,
Ptafr, Ptk2b, Ptpn18, Ptpn22, Ptpn6, Ptprc, Ptprcap, Pycard, Rac2, Ralgps2, Rasgrp1, Rel, Rgs1, Rhoh, Ripor2, Rnase6, Rpl32, Rps11, Rps18, Rps24, Rps27rt, S100a8, Samhd1, Samsn1, Sash3,
Satb1, Sema4a, Sema4d, Sla, Septin1, Septin6, Sh3bgrl3, Shisa5, Siglecg, Skap1, Slamf6, Slc7a11, Lat2, Slfn2, Snx20, Sp100, Sp110, Sp140, Spi1, Spn, Srgn, Ssh2, Stap1, Stk10, Stk17b,
Sub1, Susd3, Syk, Themis2, Tm6sf1, Tmsb4x, Tnfaip8l2, Tnfrsf13b, Lcp1, Traf3ip3, Trbc1, Trbc2, Trem2, Tsc22d3, Tspan32, Txk, Tyrobp, Uba52rt, Ubxn11, Ucp2, Unc93b1, Vrk1, Was, Wdfy4, Wfdc21

Down-regulated or lower (248):
1500009L16Rik, Abi3bp, Acadsb, Actg2, Adh1, Ahnak2, Ak1, Akr1b8, Aldh1a1, Angpt1, Antxr1, Aopep, Arhgef25, Aspn, Atp1a2, Bgn, Bmp4, Bmp5, Bmpr1a, Boc, Bok, C1qtnf5, C1qtnf6, C1qtnf7, C1ra,
C3, C4b, Cacna2d1, Cald1, Cavin3, Cbx6, Ccdc80, Cd63, Cd81, Cdc42ep5, Cdh11, Cdo1, Cebpd, Ces1d, Cfh, Col12a1, Col13a1, Col18a1, Col5a2, Colec12, Cp, Cped1, Cpq, Crispld2, Csrp1,
Cxcl14, Cyp7b1, Ddr2, Des, Dkk3, Dpt, Dpysl3, Dstn, Dync2li1, Ecm1, Ecm2, Ednra, Efemp2, Eid1, Eln, Emilin1, Enpp2, Nbl1, F2r, Fads3, Fam114a1, Fblim1, Fbn1, Fgf7, Fhl1,
Fkbp10, Fkbp7, Fmo2, Fn1, Fndc3b, Fosb, Foxf2, Fstl1, Fxyd1, Fzd1, Gas6, Gas7, Gem, Gfra2, Gpm6b, Gpx3, Gpx7, Gpx8, Grb10, Gria3, Gsn, Gstm2, Gstt1, Gyg1, Hacd1,
Hsd11b1, Hspb1, Hspb2, Id4, Igf1, Igfbp6, Igfbp7, Iigp1, Il1r1, Inmt, Ism1, Itga8, Kcns3, Kdelr3, Lama2, Lamc1, Lbh, Lgals1, LHFP, Limch1, Lmna, Loxl1, Lpp, Lrp1, Ltbp1,
Ltbp2, Ltbp4, Macf1, Maged1, Mamdc2, Map1b, Mdk, Meox2, Mfap4, Mfge8, Mgp, Mmp14, Mmp2, Mt1, Mt2, Mustn1, Mxra8, Myh10, Myh11, Myl9, Mylk, Myo1b, Nebl, Nedd4, Nexn,
Nfib, Nnmt, Nox4, Npdc1, Npnt, Nr1h3, Nr2f2, Nrep, Nupr1, Oaf, Ogn, Olfml3, Id3, Osmr, P3h1, P3h3, Palld, Pbx1, Pcdh7, Pcolce, Pcolce2, Pdgfra, Pdlim2, Pdzrn3, Phlda1,
Pi15, Pir, Plac9, Plat, Plod2, Pls3, Plxdc2, Ppic, Prelp, Prkg2, Prnp, Pros1, Prrx1, Ptch1, Ptgis, Ptk7, Ptprd, Rarres2, Rasl11a, Rasl11b, Rbp1, Rcn3, Ryk, Sdc2, Sdc4,
Selenbp1, Selenom, Serpina3n, Serpine2, Serping1, Serpinh1, Sfrp1, Sgce, Sh3bgrl, Slc1a3, Slit2, Smim1, Snai1, Socs2, Sod3, Sparc, Sparcl1, Spon1, Sspn, Sulf1, Syn2, Tagln, Tcea3, Tceal9, Tcf21,
Tead1, Tgfb3, Timp1, Tmed1, Tmem176a, Tmem176b, Tmem178, Tmt1a, Tnc, Tnfrsf19, Tpm1, Tpm2, Tsc22d1, Tspan3, Twsg1, Ube2e2, Vasn, Vcam1, Vegfd, Vgll3, Vkorc1, Zbtb20, Zc2hc1a

Set: Single Normal Fibrotic Lungs GSE132771 1
Study: GSE132771
